Organism: Mus musculus
Source: Enrichr library Drug Perturbations from GEO
Set type: genes differentially expressed after treatment with a drug or compound
Resource: http://www.ncbi.nlm.nih.gov/geo/

Up-regulated or higher (294):
Plagl1, Crip2, Dbi, Ltv1, Uso1, Rps27rt, Nhp2, Psmb3, Rnh1, Arf1, Rps27l, Psmc5, Arl3, Ifitm5, H2-L, Zfp9, Hmgn5, Xbp1, Ndrg4, Sec23a, Dcn, Qpct, Ampd2, Anxa5, Kdelr3,
Sec24d, Srp19, Pcbp1, Arpc3, Sgms2, Rpl22l1, Wif1, Gsn, Pth1r, Sra1, Serp1, Tent5a, Acat1, Rps27a, Prelp, Pfn2, Tmed3, Ndufs8, Rtraf, Gm11847, Ndufa13, Arl1, Nuak1, Vti1b, F13a1,
Gng10, Bax, Tmem97, Copa, Pex39, Nucb2, Gm12191, Sem1, Scd2, Fabp5, Arfgap1, Srm, Col1a1, Mrps28, Rps11, Lox, Bglap2, Srpx2, Tuba1a, GM19420, Arpc1b, Ndufa1, Kdelr1, Selenos, Prorsd1,
Pdgfa, Atp1b3, Rnaset2b, Cops9, Trappc1, Rpl32, Ifi30, Atp5pf, Fam114a1, Pdia3, Mpc2, P3h4, Cd9, Bace1, Pdia5, Coxfa4, Mlip, Papss1, Crip1, Vamp8, Dad1, Dazap2, Dap, Ccnd1, Col3a1,
Tmsb10, Rasa3, Nudcd2, Fkbp7, Eif3e, Tceal9, Col11a1, Emp3, Rrbp1, Ctsk, Col6a2, GM19974, Copz2, Fdps, Sec13, Ssr3, Mcts1, Csrp2, Armcx3, Tpm4, Gm2710, Selenok, Lrrc59, Gorasp2, Ostc,
Ntan1, Fkbp10, Timp1, Tmem208, Ca3, Rras2, Poglut3, Gm6788, Pbdc1, Arf4, Tnfrsf11b, Cpe, Gmppb, Rcn3, Cdc123, Papss2, Cnpy2, Cyb5a, Egr1, Rpl35, Cgref1, Insig1, P4ha2, Slc39a7, Mxra8,
Calu, Fkbp14, Oaz1-ps, Gpr153, Scd1, Cmas, Idh1, Psmd14, Gm5643, Eeig1, Plpp5, Ost4, Swi5, Sar1a, Sec61g, Sfr1, Surf4, Copb2, Psmb4, Cox7a2, Ang, Pycr1, Vkorc1, Atp6v0e, Mogs,
Pxylp1, Atp5f1e, Aqp1, Gabarap, Tram1, S100a10, Tkt, Hprt1, Vbp1, Col11a2, Mmp14, Abracl, B3gnt9, Ikbip, Kdelr2, Erh, Ufc1, Jtb, Ciao2a, Tma7, Arl4c, Gm8225, Ppic, Atp5pd, Lgalsl,
St6galnac6, Nans, Rpl36al, Tmed9, Lamtor5, Tvp23b, H2ac23, Col5a1, Slc41a2, C1qtnf3, Manf, Pxdc1, Coa3, Copb1, Oaz1, Fam3c, Ppib, Omd, Dnajc15, Ctsh, Rnase4, Creb3, Rps3a1, Ptgs1, Iscu,
Pofut2, Sdhb, Yif1a, Ibsp, Galk1, Gpx7, Uqcrb, Ccdc12, Tceal8, Olfml3, Snord123, Cisd3, Tnnc2, Reck, Ano6, Sec61b, Tmem45a, Tmem119, Tmco1, Msmo1, Morf4l2, Klf4, Sec61a1, Svbp, Mrps34,
Selenof, Tmem263, Cetn2, Cspg4, RAB1, Cope, Gm7334, Ppa1, Gpc1, Lum, Ckap4, Clic1, Wnt10a, Gstp1, Cycs, GM3601, Cox6b1, Col6a1, Yipf5, Scara3, Hdlbp, Chchd1, Eif4a1, Panx3, Ifitm2,
Dnajc9, Akr1b1, Pla2g4a, Rpn1, Fam98a, Gpr180, Tcf7, Raph1, H1f0, Selenom, Ufsp2, Tbrg1, Dlx5, Cdk5rap3, Cox6c, Nrn1, Morf4l1, Ift20, Rabac1

Down-regulated or lower (306):
Ywhah, Rpl23a, Rpl31-ps12, Mtpn, Nid2, Arhgdia, Tns3, Ptx3, Hspe1, Bcap31, Gas1, Mif, Txnip, Snhg1, Ugdh, Niban1, G3bp1, Gapdh, Ahcy, Hsp90ab1, Thbs2, Hnrnph1, Impdh2, Pip4p2, Htra1,
Fnbp1l, Kctd15, Npm3-ps1, Efemp2, Mki67, Nop56, Ccnd2, Id3, Tbl1x, Lars1, Anp32b, Npm1, Snx17, Gm13430, Cavin4, Gpc4, C1s1, Dennd5a, Igf1, Ly6a, Crlf1, Myl9, Hspa9, Stmn1, Adamts1,
Plpp1, Gas5, Enah, Hmgn2-ps1, Phldb2, Cdon, Frmd6, Rbpj, Hacd1, Fat1, Ssrp1, Irx3, Rpl17-ps10, Otor, Irx5, Vdac2, Arglu1, Cnksr3, Actn4, Trib3, Nars1, Tspan4, Ezh2, Rpl13a, C1qbp,
Klhl42, Nudt3, Larp1, Cbx6, Prnp, Cop1, Rapgef2, Polr2a, Emp2, Tmeff1, Rpl10a, 9530068E07Rik, Lamp1, Lgals3, AW549877, Tagln, Aldh1l2, Csrp1, Jdp2, BC094435, Nptn, Pappa2, Dctn2, Rps15, Hdgf,
Tapbp, F2r, Mir100hg, Sumo2, Ecm1, Rps14, Psap, Mtch1, Psat1, Tsen34, 2410006H16Rik, Slc26a2, Ogn, Sorbs2, Ccn3, Psph, Bmi1, Pgrmc1, Cdsn, Tgfbr2, Bgn, Mylip, Iars1, Serpinf1, Ifitm3, Stub1,
Palld, Clmp, Ldha, Myh9, Sfrp2, Cct6a, Meis2, Tmem64, Myh10, Cd44, Ndufa7, Slc7a5, Hsph1, Cst3, Utp4, Ndufa8, Cyb5r1, Ppp2r1a, Tacc2, Rnd3, Tmtc4, Pkd2, Tmsb4x, Ghitm, Tnc,
Stt3b, Fstl1, Nfe2l1, GM20253, Slc24a3, Ccn2, Ctsl, Neat1, Trim28, Ctps1, Nfix, Antxr1, Sqstm1, Tmem86a, Pde8a, Col4a2, Phgdh, Ctsb, Arhgap11a, Cct7, Rpl17, Gnb2, Polr2m, Actr3, Tab2,
Mthfd2, Slc7a1, Snu13, Pbk, Cd34, Cited2, Spp1, Svil, Cav1, Fth1, Pacsin2, Mt2, Wdr6, Hmgn1, Gm4076, Ube2c, Antkmt, Sesn3, Col8a2, Rps21, Rpa1, Selenow, Ptn, Mapk1, Eeig2,
H2bc13, Actg2, Hnrnpa0, Ctnna1, Ghr, B230354K17Rik, Saraf, Fmod, Nudt4, Asns, Pigp, Slc26a7, Snap47, Fam168b, Bex3, Dkk3, Rab34, Fbln2, Thbs1, Snhg12, Rybp, Rplp0, Timp3, Flna, Elob,
Tpm2, Ddit3, Chac1, Mgp, H3f3b, Hspa1b, Wnk1, Sptan1, Josd1, Cdh11, Dstn, Pdgfrb, Arl6ip1, Prpf8, Sulf2, Gm8096, Elovl5, Timp2, Smo, Rbbp7, Pgk1, Rpl39-ps1, Pkm, Set, Hspd1,
Rab10, Pxdn, Hnrnpll, Tuba1b, Nfu1, Fn1, Eno1b, Hax1, Tpst1, Bsg, Xpot, Nedd4, Cbr2, B230219D22Rik, Mdfic, Cald1, Col4a1, Chrdl1, Cdk6, Pdpn, Id4, Diras2, Ank, Atf5, Igfbp4,
Cd81, Tenm4, 1110038B12Rik, Postn, Myc, Eif3c, Eif4a2, Aldoa, Fbn2, Ybx3, Eprs1, Adamtsl3, Six2, Prrx2, Larp4b, Cdk4, Zfas1, Nbdy, Tmem230, Amotl2, Slc3a2, Clic4, Sspn, Actn1, Eif2s3x,
Pebp1, Phf10, Tcf7l1, Zranb2, Tsc22d1

Gene set: Ascorbic acid 54670067 mouse GSE37676 sample 3132
Study: GSE37676
